CPC006 HCC515 24H-arp 101-10.0
Homo sapiens, Enrichr library LINCS L1000 Chem Pert

Set type: genes differentially expressed after treatment with a drug or compound
Resource: https://clue.io/

Up-regulated or higher (172):
NAP1L1, DDX18, AKIRIN2-AS1, DICER1, HIGD1B, AK2, IGHM, ANGPT2, ING1, HMX1, CAV3, CEP76, ABCA4, FERRY3, CCR9, CYP39A1, IRS4, BATF, GHR, CAV2, EEF1E1, UBQLN2, IDUA, ITGA2B, ABI2,
SYNGR3, COLGALT2, CA14, DHPS, CAPN10, CPD, ZNF329, DPM2, ERLIN1, EZH1, ACTG1, GTF2H3, CH25H, TRIM13, KDM4A, HNRNPDL, RAD50, CTBP1, CACNA1D, LMO4, AKR1A1, HIC2, BIRC2, APOBEC3B, HEY1,
ABR, PHKB, C2CD5, LMBR1L, TANK, HLF, BTG3, CCL25, MAIP1, TLCD3A, UTP14A, PROS1, HLA-C, APEH, JPT2, ADCYAP1, REG1CP, A2M, CETN1, IFT122, C5, MAP2K3, CST8, PTN, A4GALT,
XYLB, FN1, PRKAG2, CDH15, ELAVL1, CPLX2, ADA, HNF4G, EDA, H3C3, LOXL1, PDGFRA, ABI3BP, CDHR1, CDH3, MPC2, GRHL2, ZNF586, CALM3, CRKL, RAD51C, FAM182B, PRR14L, GLUL, ANXA4,
GADD45B, ITGA4, PKP3, PCGF2, INF2, GPC1, CDC5L, TBC1D1, CDK4, CT62, FBXL12, MPIG6B, ARF4, TKFC, SYK, LAP3, JUN, ATXN10, ATP2A3, CYP1A2, CEP104, PLCE1, VWA7, CBLL1, DERA,
PAX4, KIRREL1, ATP6V0E1, ACP1, CHRNA9, ATP11A, PWP1, INVS, CGREF1, ALG8, CAPRIN1, STIMATE, ARHGEF3, ASRGL1, AGO2, HAUS5, ZNF287, ANP32A, PID1, CFH, PSMB5, CDKN3, HOMER2, CD44, HSP90B1,
GUCY1B1, DCTD, HSD17B11, FAM53C, PTK2B, EDEM3, PMM2, COL1A1, GPR107, APBA1, HIGD2A, BMP7, SORBS3, PHGDH, ICA1, GRN, AASS, HAVCR1, ITPR1, AZGP1P1, APOBEC3A, HTR5A

Down-regulated or lower (209):
AAK1, ABCC6, ABCC8, ACADL, ACAT1, ACOT7, ACSBG1, ACTR5, ADAM3A, ADAMTS2, ADAR, ADCK2, ADCY1, ADGRA2, ADGRB3, ADGRE3, ADGRL2, ADO, AGGF1, AHCYL2, AKR1C1, AKTIP, ALAD, ALX4, AMBN,
AMD1, AMH, ANAPC5, ANKLE2, AOAH, AP4E1, APPBP2, APRT, ARHGAP26, ARHGAP33, ARL1, ARNT, ARSJ, ASNS, ASTN1, ATF7IP, ATP6V1D, ATP8B4, AURKA, BBLN, BCAR3, BCL6, BLMH, BLNK, BLOC1S1,
BMP8B, BNIP3L, BRD4, CACNG1, CADM3, CALD1, CALM1, CALR, CAPZA1, CCDC28B, CCN2, CCNK, CCT3, CD164, CDC14A, CDC16, CDC27, CDH18, CDKL5, CEP135, CES3, CETP, CFAP69, CHD9, CHST3,
CIAO3, CLDN18, CLEC7A, CLINT1, CLN3, CLUL1, CNOT4, COASY, COCH, COL10A1, COL16A1, COPB2, COPE, COX5B, COX7A2, COX7B, CPNE6, CRB1, CREBBP, CRISP3, CRK, CRYZ, CSPG4, CYP2C9, DCAKD,
DDAH1, DDX47, DEGS1, DLG1, DMC1, DPP6, DPT, DSCC1, DTNA, DTX2, DUSP3, DYNLL1, EFHC1, EGFR, EHF, EIF5A, ELAVL4, ELP5, ELSPBP1, EPHA3, ERLIN2, EXOC7, F11R, FAM13A, FAM53B,
FLAD1, FOLH1, FPGT, FXYD6, FXYD7, GABBR1, GABPB1, GABRG2, GALR3, GARNL3, GAS7, GATA3, GGA1, GJB3, GML, GNA11, GNS, GOLGA7, GPALPP1, GPX7, GUCY1A2, GYG2, H2AC4, H2AC6, HAMP,
HAND2, HBB, HCN2, HESX1, HLA-DMA, HNF1A, HROB, HS6ST1, IARS2, IGFBP1, IKBKE, IPO13, JMJD6, KIF14, KRT8P12, LINC01565, LRRC41, MACF1, MAP2K7, MFNG, MTCL1, NFIB, NRAS, OXCT1, PAICS,
PCM1, PIK3R4, POP4, POU3F2, PPFIBP2, PPIA, PPWD1, PTK2, PUF60, PVALB, RALA, RASA1, RETREG2, RPL39L, RRN3, RXYLT1, SACK1E, SATB1, SKIC2, SLITRK2, SMC4, SMNDC1, SPAG7, STAT5B, TEAD3,
TGFBR2, TOX4, TRAM2, XBP1, ZNF783, ZNF862, ZNHIT2, ZPBP, ZSCAN12
